Organism: Homo sapiens
Source: Harmonizome dataset Carcinogenome Chemical Perturbation Carcinogenicity Signatures
Set type: small molecule perturbation
Association: gene-small molecule perturbation associations by differential expression of gene following small molecule perturbation
Measurement: gene expression by L1000 assay

Increased expression (97):
TSEN2 ABHD4 SMIM40 GARRE1 PRKX CORO1A UGDH TXNL4B CNPY3 GPC1 PMM2 LRAT TBPL1 L1TD1 CAPN1 ARHGAP11A PTGS2 EPN2 H1-5 SHROOM2 ELAC2 VAMP5 CUZD1 MAGEB4 ADAMTS20
TLR7 UBIAD1 RPUSD2 DCC PHKA1 INSM1 THAP9 UGT2A1 RPGRIP1L PLA2G4A GYS2 GPR18 WDHD1 RBP4 MMP2 KLHDC2 CEP97 ZNF74 LRRTM4 CPA1 DCAF17 TRIM13 GTPBP10 FAM13C CALM3
DHODH MELK TLR5 RPE65 PPARGC1B MTAP EXOSC5 FAABTP RAI14 AIRIM PRDM13 H2BC17 FETUB CNTN5 CPA4 CYP4F11 OGDH FLG GPR65 HTATSF1 MYEF2 AFAP1 SORCS3 SNTG2 AFM
RPAP2 ZNF234 ZNF668 IPO13 NOL10 SH3GL1 TRPC3 FAM135A KCND2 PEX14 FLT3LG MARCHF1 ZFP37 TLL1 HS6ST1 HAL SEC22A PNLIP THAP7 PITX2 MCF2L2 RASA2

Decreased expression (25):
- UFM1 (ubiquitin fold modifier 1)
- DNM1L (dynamin 1L)
- KDM3A (lysine demethylase 3A)
- LOC112694756 (uncharaterized LOC112694756)
- NT5DC2 (5'-nucleotidase domain containing 2)
- YARS2 (tyrosyl-tRNA synthetase 2)
- CAB39 (calcium binding protein 39)
- UQCR10 (ubiquinol-cytochrome c reductase, complex III subunit X)
- ERGIC2 (ERGIC and golgi 2)
- CAPRIN2 (caprin family member 2)
- NFKBIA (NFKB inhibitor alpha)
- OAT (ornithine aminotransferase)
- TSPAN3 (tetraspanin 3)
- HSPA1A (heat shock protein family A (Hsp70) member 1A)
- OXA1L (OXA1L mitochondrial inner membrane insertase)
- STK25 (serine/threonine kinase 25)
- CRTAP (cartilage associated protein)
- SLC7A5 (solute carrier family 7 member 5)
- DPP3 (dipeptidyl peptidase 3)
- STT3A (STT3 oligosaccharyltransferase complex catalytic subunit A)
- SRSF9 (serine and arginine rich splicing factor 9)
- INTS13 (integrator complex subunit 13)
- MSN (moesin)
- CTNNB1 (catenin beta 1)
- MLEC (malectin)

Set: CRCGN017_MCF10A.TP53.M_24H:M23
(3s,16r,17s)-17-acetyl-3-hydroxy-10,13-dimethyl-2,3,4,7,8,9,10,11,12,13,14,15,16,17-tetradecahydro-1h-cyclopenta[a]phenanthrene-16-carbonitrile 34.44 um perturbation at 24 h in MCF10A.TP53.M (Carcinogenome)
